Microglia-enriched Genes PMID25700174
Mus musculus, Enrichr library HDSigDB Mouse 2021

Study: PMID:25700174
Set type: gene signatures collected for Huntington's disease research
Resource: https://www.hdinhd.org/

Genes (359):
Snx5, Irf8, Pfpl, P2rx7, Tgfbr1, Lyl1, Serpinb8, Myo1f, Rab3il1, Khk, Ccl2, Nrros, Ch25h, Rp2, Amdhd2, Ly86, Mfsd1, Fbxw4, Gpr34, Rad51ap1, H2bc18, H2ac13, Ctsz, Mlxipl, Ccdc88b,
Gpr65, Csf1r, Pik3r5, Fnip2, Nfkbid, Npl, Rab8b, Tmem106a, Capn3, Syk, Lrp6, Csf3r, Milr1, Apobec1, Pnrc1, Tbxas1, Mgl2, Ninj1, Laptm5, Cd37, Tagap, Sgpl1, Lgmn, Tyrobp, Nckap1l,
Pld4, Mtr, Rac2, Bmp2, Pf4, Pde3b, Gins2, Gdf15, C5ar1, Ncf2, Ehd1, Fmo5, Slc16a6, Lst1, Cebpa, Nuak2, Pik3cd, Adrb2, P3h2, Creg1, Plcg2, Ccl3, Egr2, Mpp1, Rplp1rt,
Il18bp, Il16, Ccl7, Cd48, P2rx4, Bin2, Ssh2, Tubb6, Jade2, Hps3, Tgfbi, Blnk, Dclre1c, Nnt, Fcer1g, F13a1, Arrb2, Itsn1, Cd300a, Map3k14, Gpr160, Arhgap19, Zswim6, Evi2, Rrp1b,
Tnfsf9, Nfatc2, Ago4, Hk2, Ccr5, Spidr, Fau, Hexb, Cgas, Dtx2, Cradd, Maml1, Ptpn18, Il1a, Cysltr1, Cd53, Paox, Plau, Shcbp1, Btk, Pik3cg, Tmco4, Ccl4, Mki67, Ahr,
Slc2a5, Ier5, Man1c1, Hmox1, Dock8, Hacd4, Cd36, Rcan1, Ccdc50, Uap1l1, Irf5, Blvra, Itgb2l, Tfec, Rnasel, Pacsin2, Cxcl16, Rab43, Eml3, Ctsc, Gmfg, Adam33, Lair1, Tyms, Stag3,
Mideas, Cybb, Cd33, Glmp, Unc93b1, Tasl, Etfbkmt, Plek, Slc38a6, Galnt12, Pyroxd2, Casp1, Nfam1, Rhoh, Cxcl10, Alox5ap, Parvg, Gpr183, Arhgap4, C1qb, Abhd15, Mknk1, Sh3bp1, Cd84, H3c6,
Masp2, Inpp5d, Hk3, Pla2g15, Camk1, Arhgap17, Spi1, Dazap2, Arhgap30, Pgap6, Cenpf, Lcp1, Dennd1c, Fermt3, Pycard, Cfp, Bid, Sgsh, Stab1, Wdfy4, Hcls1, Cd83, Dse, Ms4a7, Apaf1,
Ikzf1, Tnfaip8l2, Nlrp3, Slc15a3, Lyve1, Gpx3, Ctss, Fgd2, Rpl35a, Clec5a, Ebi3, Arhgap45, Snx2, Lpxn, Dram1, Tmem119, Lcp2, Mcfd2, Slc9a9, Il1b, Gdpd3, Tnfrsf1b, Osbpl11, Cass4, Cd200r3,
Nagpa, Srgap2, Cd163, Sh2b2, P2ry12, Abca9, Adgre1, Casp4, Plagl2, Tmem86a, Msr1, Hpgds, Scpep1, Epsti1, C3ar1, Rbpj, Gnpda1, Dsn1, Ccl24, Ly96, Mbnl1, Vav1, Trem2, Ptafr, Slc7a7,
Grn, Cryl1, Arsb, Fcgr2b, Renbp, Aif1, Il10ra, Ndst2, Tuft1, Rel, Tln2, Pkn1, Cxcl3, Pola1, Tnfrsf11a, Dab2, Selplg, Ethe1, Tslp, Frrs1, Kdm2b, Stk3, Cntrl, Sp110, Alox5,
Cd14, Hpgd, Rnf19b, Sh2b3, Folr2, Tmem273, Aim2, Adcy7, Maf, Blvrb, Rab32, Lilra5, Susd3, Slamf9, Mocos, Susd1, Dhdh, Slc37a2, Pmf1, Csk, Tnf, Clcn5, Fndc3a, Sla, P2ry6,
Trim21, P2ry13, Dennd1b, Ap1b1, Arhgap11a, Cyth4, Wwp1, Man2b1, Rgs1, Cd86, Gns, Cx3cr1, Scel, Hexa, Twf1, Ccr1, Mrc1, Angptl7, Nfxl1, Acp5, Rgs2, Sash3, Ctsd, Ncf1, Ccdc9,
Ada, Hvcn1, C1qc, Zc3h12c, Mapkapk2, Orai1, Hck, Igsf6, Cotl1, Skap2, Pxn, Abcc3, Lat2, Tlr2, Ncf4, Cd68, Havcr2, Nhlrc3, Tlr7, Itgam, Ncoa3, Ppcdc, Rilpl2, Marcks, Ehd4,
Jmjd1c, Irak4, Wsb1, Ctsb, Cfhr1, Vcan, C1qa, Ptpn6, Dock2
